Organism: Homo sapiens
Source: Enrichr library LINCS L1000 Chem Pert
Set type: genes differentially expressed after treatment with a drug or compound
Resource: https://clue.io/

Up-regulated or higher (92):
TAFAZZIN ESR1 ABHD2 MAGOHB ELAC2 CCR3 ARL6IP4 AMZ2 TRPM3 BTF3P11 FZD9 PODNL1 ADRA1A VWA7 AKT3 ELAVL2 ITGB4 INVS HLF NR0B1 UBE2C IFNA2 DR1 COMMD4 PKP3
CTF1 APOE ZSCAN32 PSMA7 UBQLN2 XRCC4 KIF5C ARL4A C2CD5 GAPDH C11orf71 AP3S2 KAT7 CRELD2 STX1A CEP97 DDB2 BRAP BUB1 FOXC2 ALDOB NR1H2 MPIG6B DEXI ZNF839
PMM2 FHL1 POLD4 RHOV GYS1 FAM163A PTMA ALDH3A2 ASRGL1 SHB CACNA1G ARHGAP12 DDX18 DTL PTK2B ADH5 KCNMA1 SLC27A3 RNF34 GNL3L CEP83 BTNL2 AP2S1 CDHR1 SYNGR3
SMC1A ERLIN1 PRY HLTF NOSIP CBLL1 ZNRF4 ZP2 GOSR2 AGO2 ANXA11 MELK NR0B2 DAPK1 TCERG1 CCDC144A OGFOD2

Down-regulated or lower (68):
ABCA6 ACTB ACTG1 ADAR AGPAT1 AGPAT3 AGPAT4 ALDOA ANGPT2 APMAP APOA1 APOOL ARTN ASB1 ATG12 ATP2B1 ATP5MJ ATP5PO ATP6V0C BCLAF1 BEND5 CAND1 CANX CDC14B CDKN2D
CES3 CIB2 CLCA2 CLEC1B CLN3 COPS8 DAXX DTX2 EGFR ENPP1 FASTKD5 GPRASP3 H2BC8 HFE HLA-DMA HLA-DRA HOXB8 HSPG2 INHBE ITGBL1 LARP1 LINC01565 LPGAT1 LSR MYL9
NPAS2 NPY4R NRSN2 NRTN NRXN3 OXCT1 PDGFRL POP4 PRR5 PUS7L RAB3GAP2 SNHG20 STAMBP STAT5B TAF6 TBC1D9 VPS9D1 ZXDC

Gene list: CPC015 A375 6H-dibenzyline-10.0
